Gene set: Genes Changed In Cerebellum Of 3 Wk ATXN2Q127 Mice E-MTAB-6293
Species: Mus musculus
Database: Enrichr library HDSigDB Mouse 2021
Study: E-MTAB-6293
Set type: gene signatures collected for Huntington's disease research
Resource: https://www.hdinhd.org/

Genes (473):
Aasdhppt, Acot10, Acsl4, Actn4, Adam10, Adcyap1, Adprm, Afg2a, Agpat2, Aicda, Akap11, Akip1, Alas2, Aloxe3, Ammecr1l, Ankrd13c, Ankrd28, Ankrd29, Ankrd34b, Ankrd46, Arb2a, Arfgef1, Arfrp1, Arhgap15, Armc1,
Armcx6, Arsk, Atg4c, Atl3, Atp11b, Atp1b2, Atp6v1h, Atr, B3galt1, B3galt2, Bbs12, Bcap29, Bcar1, Bet1, Brwd3, C1d, C1qbp, Caap1, Cacnb4, Cacybp, Caps2, Carnmt1, Casp3, Ccdc38, Ccdc85a,
Ccdc87, Ccnc, Ccnh, Ccnl1, Cd63, Cdadc1, Cdc14b, Cdc50a, Cdc73, Cdkl2, Cenpl, Cep70, Cfap161, Cfap47, Cfl2, Chchd2, Chmp2b, Chst8, Chuk, Cldnd1, Clk1, Clk4, Clvs2, Cnep1r1, Cnot6,
Cnot6l, Cnot7, Cntf, Coa6, Coch, Cog5, Col16a1, Col23a1, Copb1, Coprs, Cops5, Coq10b, Coro6, Cox6b2, Cox7c, Cpeb2, Cpsf6, Crebzf, Crem, Crk, Cstf3, Ctso, Cybc1, Dach1, Dagla,
Dcun1d1, Ddb2, Ddx20, Ddx3y, Ddx51, Ddx6, Dgkh, Dkk2, Dmac2l, Dmxl1, Dnah11, Doc2b, Dpy19l4, Dusp12, Dzip3, Edc3, Efr3a, Eif1, Eif2s2, Eif3e, Eif4a1, Eif5a2, Elavl2, Eln, Eloc,
Emb, Eno3, Epm2aip1, Erh, Erlin1, Esco1, Etfa, Evc2, Evi5, Extl1, Fam107b, Fam135a, Fam187a, Fam199x, Fam229b, Fam76b, Far1, Fbxl5, Fbxo11, Fbxo30, Fcho2, Foxo4, Foxp4, Fsd1l, Fundc1,
Fut9, Fyttd1, G2e3, Gabbr2, Gabrg2, Gchfr, Gcnt1, Gemin2, Get4, Ghitm, Ghr, Gin1, Gins3, Gldc, Glrx2, Glt8d1, Gmnn, Gmps, Gnai3, Gnpnat1, Gpr34, Gpr50, Gprasp2, Grid2ip, Gtf2e2,
Gykl1, H2az1, Hat1, Hfm1, Hint1, Hira, Hltf, Hnrnpc, Hnrnpll, Hnrnpu, Hrh3, Igfbp5, Impa1, Inpp4b, Ints6l, Ipp, Ireb2, Itgb6, Ivns1abp, Jrkl, Kansl1l, Katnbl1, Kbtbd3, Kbtbd8, Kcnab3,
Kctd9, Klhl1, Klhl28, Klk6, Kpna3, Kras, Krt1, Ky, L3hypdh, Lamp2, Larp4, Lhx5, Lig4, Lmbrd2, Lnpep, Lrch2, Lrrc42, Lsm14a, Ltn1, Macir, Mafa, Mageh1, Mapk12, Marchf7, Matr3,
Mbd3, Mbl2, Mbtps2, Mccc1, Mcm8, Mei4, Metap1d, Mettl9, Mkx, Mlh1, Mog, Mospd1, Mospd2, Mplkipl1, Mpp7, Mrpl35, Mrpl55, Mrps14, Mtap, Mtmr10, Mturn, Mybl1, Naa15, Naa35, Naa50,
Nae1, Nap1l1, Nbeal1, Ncapg2, Ndfip2, Ndufab1, Ndufb11b, Nedd1, Nek7, Nfatc2ip, Nfya, Ngly1, Nr3c1, Nrsn2, Nsd2, Nsmce2, Nudcd1, Nup160, Oaz3, Opn3, Orc2, Orc3, Orc4, Osgep, Osgin2,
Pafah1b1, Pappa, Pcdhgc5, Pdcd10, Pde12, Pde1c, Pde6d, Pds5b, Pelp1, Pex2, Pex6, Pfn2, Phgdh, Phyhip, Pigf, Pigw, Pik3c2a, Pik3r3, Pipox, Pla2g15, Plek, Pls3, Poglut2, Pole4, Polr1f,
Pop1, Prdm6, Prdx4, Prim1, Prkcg, Prpf19, Prr16, Prr22, Prrt2, Psenen, Psmb5, Psmg3, Ptp4a1, Ptpn12, Ptprm, Pum2, Pura, Qdpr, Qser1, R3hcc1l, Rab11a, Rab14, Rab18, Ramacl, Ranbp17,
Ranbp2, Rap1a, Rap1b, Rapgef5, Rapgefl1, Rbbp4, Rbmxl1, Rchy1, Rdh10, Rdm1, Rgs8, Rhobtb2, Rif1, Rit2, Rnf11, Rnf138rt1, Rnf182, Rnpc3, Ropn1, Rpl13, Rpl22l1, Rpl27, Rpl5, Rprd1a, Rps16,
Rps27a, Rps6ka3, Rps7, Rraga, Rsbn1l, Rybp, Sacm1l, Samd12, Samd8, Sar1b, Scai, Scamp3, Sclt1, Scrn3, Sdcbp, Sdhaf3, Sdhaf4, Seh1l, Selenot, Sema3a, Senp5, Serpini1, Sfmbt1, Sh2d4b, Shld1,
Shq1, Slc16a4, Slc22a4, Slc25a14, Slc29a3, Slc30a4, Slc39a9, Slc71a2, Slc9a6, Slf1, Smim26, Snrpf, Snx5, Snx6, Socs5, Sorcs2, Spcs3, Spopl, Spryd7, Sptssa, Srsf1, Srsf10, Srsf3, Srsf7, Stag2,
Stag3, Stard3nl, Stmn4, Strap, Stxbp3, Suz12, Synpr, Tbc1d14, Tbc1d15, Tdrkh, Tgfbr1, Tgs1, Them4, Thnsl1, Thoc1, Tial1, Tmed5, Tmem100, Tmem117, Tmem216, Tmem38b, Tmem68, Tmem86a, Tmsb4x, Tmx1,
Tmx3, Tnfaip8, Tnpo1, Tpt1, Tra2a, Trappc2b, Trim36, Trim59, Triqk, Tsga10, Ttc14, Ttpa, Txnl1, Ube2a, Ube2e1, Ube2g1, Ube2w, Ube3a, Ublcp1, Ubxn11, Unc50, Uqcrq, Uso1, Usp1, Usp34,
Uty, Uxs1, Vbp1, Vcpip1, Vma21, Vmp1, Wdr3, Wsb1, Xiap, Xpo1, Xpo4, Yipf5, Ythdf3, Ywhab, Zbtb33, Zcchc10, Zcchc12, Zdhhc17, Zfx, Zfyve16, Zmat1, Zranb2, Zscan21
